FAM200A
Homo sapiens, Harmonizome dataset CM4AI KOLF21J CRISPRi Gene Perturbation Atlas

family with sequence similarity 200, member A. This gene encodes a protein of unknown function. The protein is weakly similar to transposase-like proteins in human and mouse. [provided by RefSeq, Jul 2008] (NCBI Entrez Gene Database, 221786)

Set type: gene perturbation
Association: gene-gene perturbation associations by differential expression of gene A following perturbation of gene B
Measurement: gene expression by RNA-seq

Increased expression (243):
ATP13A5 CD209 ADRB2 CRB1 PKP1 TM4SF20 PAX2 OLIG1 SULT1A2 ASB17 SLC30A8 PI16 OR52H1 OR2A1 ISM2 CPED1 SPDYE6 GJA9 TMPRSS11D LAPTM5 CD5 CARD18 CHRNG C19orf67 PBOV1
SPINT3 LGALS2 SPX ITIH6 KIAA1755 NR4A2 RAMP3 ERAP2 FGF6 SPDEF GRM6 PRDM12 YY2 LYNX1 ARSF SLC9C2 FAM221B GCKR C1orf146 OR1L6 KCNE4 CPB1 CASP5 OR6B1 COXFA4L2
TAMALIN LORICRIN SMIM40 FAM237B CFAP65 OTOA GBP3 CAPN9 PNLIPRP1 MGAT4D CIROP GARIN1A CIMIP7 TMT1B CTXND1 C20orf204 OR52P1 SMIM31 TRIM75 ACP4 CFAP299 CFAP97D1 TAF9B PDF PAPOLB
S100B SPDYC SEMA3G CXCL16 CATSPER1 CKM LOC124901449 ARL5C KLHL31 ZNF436 NR0B1 RBM46 CFC1 LY6K ABCA9 GATA6 SDR16C5 LTF PCSK1N LGSN GPR83 BLNK LIPK FAM25G DNAJB13
ZIM2 CLDN34 HSD17B13 SYNE3 AQP4 CXCR6 S100Z HSPA1L CCL25 FNDC9 PRR15L ACSM1 CALML5 TOPAZ1 ANKRD62 SMYD1 CPO LRRC36 PYHIN1 CDH10 LMOD2 VWA3A SLC38A8 CFAP126 PCDHAC2
PCDH20 MEPE ALOX12B SLC17A3 RAD9B SLC36A3 NT5C1A MESP1 PPP1R14D ZCCHC12 KLK11 C20orf144 TEX12 KLK4 CHRNA1 ZC3H11D HLA-DQA1 TRHR C5AR2 DNAJB7 DCSTAMP LST1 FUT3 CCDC166 TRAF3IP3
LRRC38 SLITRK1 MGAT5B AZU1 OR14A16 DCST2 ICAM4 LOXL4 LAMP3 TICAM1 SLC7A4 ITPKA TTC36 HPGD TDRD12 SULT1A3 KDM3A IGSF6 RNF166 ZNF470 NHS WNK3 NUMA1 DDR1 TRIB3
ZNF599 CDKL4 IQCN INKA1 RUNDC3B MED21 TRIM44 IDH3B FAM149B1 NOC4L GOLGA8N TNFSF13 LZTFL1 AUP1 FAM181B KCNH5 ADAMTS6 GPR20 FGR ABHD12B IL6ST DCAF4 APP PDGFA SNAPC3
FUBP3 PRR5L GPR158 DYM GTPBP6 MGAT2 RAPGEF1 CCDC33 TTLL11 NDUFAF2 STX16 TBC1D30 HNRNPC CACFD1 ORAI2 RSPH3 NT5C3A HS2ST1 PDCD6IP TAF5L ELP3 PRRT2 ST7 CD58 CACNA1G
SLC22A23 TRUB2 NIPA2 EBF1 YWHAQ RBM7 BTBD3 ZFYVE9 IQCB1 PRSS12 FKBPL EIF2AK3 LYRM7 SLC14A1 BUD13 RCC1L DCAF17 P2RY14

Decreased expression (126):
- MARCHF9 (membrane associated ring-CH-type finger 9)
- LPIN3 (lipin 3)
- MPZ (myelin protein zero)
- NUTM2G (NUT family member 2G)
- DEUP1 (deuterosome assembly protein 1)
- SIRT4 (sirtuin 4)
- H4C13 (H4 clustered histone 13)
- NR1D1 (nuclear receptor subfamily 1 group D member 1)
- SLC26A8 (solute carrier family 26 member 8)
- AGPS (alkylglycerone phosphate synthase)
- MEX3D (mex-3 RNA binding family member D)
- ST8SIA5 (ST8 alpha-N-acetyl-neuraminide alpha-2,8-sialyltransferase 5)
- SLC6A9 (solute carrier family 6 member 9)
- UNC13C (unc-13 homolog C)
- LRRC55 (leucine rich repeat containing 55)
- ALDH1A1 (aldehyde dehydrogenase 1 family member A1)
- UAP1L1 (UDP-N-acetylglucosamine pyrophosphorylase 1 like 1)
- PROZ (protein Z, vitamin K dependent plasma glycoprotein)
- THEM6 (thioesterase superfamily member 6)
- STKLD1 (serine/threonine kinase like domain containing 1)
- DENND6B (DENN domain containing 6B)
- RIPK4 (receptor interacting serine/threonine kinase 4)
- STOML1 (stomatin like 1)
- CLEC19A (C-type lectin domain containing 19A)
- TMEM229A (transmembrane protein 229A)
- OR2A12 (olfactory receptor family 2 subfamily A member 12)
- PRRT4 (proline rich transmembrane protein 4)
- PAX3 (paired box 3)
- C6orf52 (chromosome 6 open reading frame 52)
- LBP (lipopolysaccharide binding protein)
- C3orf22 (chromosome 3 open reading frame 22)
- TMEM179 (transmembrane protein 179)
- SYTL4 (synaptotagmin like 4)
- VSTM1 (V-set and transmembrane domain containing 1)
- DYDC1 (DPY30 domain containing 1)
- MTARC2 (mitochondrial amidoxime reducing component 2)
- BEAN1 (brain expressed associated with NEDD4 1)
- LRRK2 (leucine rich repeat kinase 2)
- FCRLB (Fc receptor like B)
- GREP1 (glycine rich extracellular protein 1)
- GPR68 (G protein-coupled receptor 68)
- ANO3 (anoctamin 3)
- OR4D1 (olfactory receptor family 4 subfamily D member 1)
- ECE2 (endothelin converting enzyme 2)
- RRP1B (ribosomal RNA processing 1B)
- RWDD2A (RWD domain containing 2A)
- TDRD7 (tudor domain containing 7)
- SPTY2D1 (SPT2 chromatin protein domain containing 1)
- MCM2 (minichromosome maintenance complex component 2)
- SLC36A1 (solute carrier family 36 member 1)
- PARP12 (poly(ADP-ribose) polymerase family member 12)
- DISP3 (dispatched RND transporter family member 3)
- SCAF11 (SR-related CTD associated factor 11)
- AMT (aminomethyltransferase)
- PITPNM1 (phosphatidylinositol transfer protein membrane associated 1)
- ALDH2 (aldehyde dehydrogenase 2 family member)
- RARS2 (arginyl-tRNA synthetase 2, mitochondrial)
- ZNG1F (Zn regulated GTPase metalloprotein activator 1F)
- TRIAP1 (TP53 regulated inhibitor of apoptosis 1)
- KDM4A (lysine demethylase 4A)
- CPN1 (carboxypeptidase N subunit 1)
- KBTBD12 (kelch repeat and BTB domain containing 12)
- ZNF446 (zinc finger protein 446)
- MYL9 (myosin light chain 9)
- ABHD14B (abhydrolase domain containing 14B)
- PTPRB (protein tyrosine phosphatase receptor type B)
- ELAPOR1 (endosome-lysosome associated apoptosis and autophagy regulator 1)
- PHETA2 (PH domain containing endocytic trafficking adaptor 2)
- SLC25A4 (solute carrier family 25 member 4)
- HSPA4L (heat shock protein family A (Hsp70) member 4 like)
- MRPS5 (mitochondrial ribosomal protein S5)
- ALDOA (aldolase, fructose-bisphosphate A)
- GPX1 (glutathione peroxidase 1)
- ATP6V0A4 (ATPase H+ transporting V0 subunit a4)
- RFXANK (regulatory factor X associated ankyrin containing protein)
- PLAGL1 (PLAG1 like zinc finger 1)
- MED12L (mediator complex subunit 12L)
- PCOLCE2 (procollagen C-endopeptidase enhancer 2)
- LMAN2L (lectin, mannose binding 2 like)
- TUFM (Tu translation elongation factor, mitochondrial)
- PSTPIP2 (proline-serine-threonine phosphatase interacting protein 2)
- EIF4H (eukaryotic translation initiation factor 4H)
- PTOV1 (PTOV1 extended AT-hook containing adaptor protein)
- PHB1 (prohibitin 1)
- KLC3 (kinesin light chain 3)
- NSL1 (NSL1 component of MIS12 kinetochore complex)
- UTP25 (UTP25 small subunit processome component)
- BIK (BCL2 interacting killer)
- ZIC1 (Zic family zinc finger 1)
- POFUT3 (protein O-fucosyltransferase 3)
- RXRB (retinoid X receptor beta)
- GRSF1 (G-rich RNA sequence binding factor 1)
- CD9 (CD9 molecule)
- COA6 (cytochrome c oxidase assembly factor 6)
- TRPC3 (transient receptor potential cation channel subfamily C member 3)
- MAST1 (microtubule associated serine/threonine kinase 1)
- ZNF143 (zinc finger protein 143)
- KIAA1671 (KIAA1671)
- TRNP1 (TMF1 regulated nuclear protein 1)
- RIMKLA (ribosomal modification protein rimK like family member A)
- ZNF738 (zinc finger protein 738)
- PSMC1 (proteasome 26S subunit, ATPase 1)
- MRGBP (MRG domain binding protein)
- CCDC159 (coiled-coil domain containing 159)
- PABPC4L (poly(A) binding protein cytoplasmic 4 like)
- PCDHA4 (protocadherin alpha 4)
- NPIPA6 (nuclear pore complex interacting protein family, member A6)
- ARVCF (ARVCF delta catenin family member)
- RHBDL1 (rhomboid like 1)
- HIPK4 (homeodomain interacting protein kinase 4)
- METTL24 (methyltransferase like 24)
- ACVR1C (activin A receptor type 1C)
- VASH1 (vasohibin 1)
- CWC27 (CWC27 spliceosome associated cyclophilin)
- PIK3CA (phosphatidylinositol-4,5-bisphosphate 3-kinase catalytic subunit alpha)
- FASTKD3 (FASTK mitochondrial RNA regulator 3)
- PKP4 (plakophilin 4)
- LDLRAD4 (low density lipoprotein receptor class A domain containing 4)
- ARFGEF2 (ARF guanine nucleotide exchange factor 2)
- ACAP3 (ArfGAP with coiled-coil, ankyrin repeat and PH domains 3)
- FGF12 (fibroblast growth factor 12)
- EXOC8 (exocyst complex component 8)
- RUVBL2 (RuvB like AAA ATPase 2)
- WDR44 (WD repeat domain 44)
- CLEC16A (C-type lectin domain containing 16A)
- CYB561D1 (cytochrome b561 family member D1)
